Gene set: CPC001 PC3 24H-lobelanidine hydrochloride-10.0
Species: Homo sapiens
Database: Enrichr library LINCS L1000 Chem Pert
Set type: genes differentially expressed after treatment with a drug or compound
Resource: https://clue.io/

Up-regulated or higher (10):
- FOXM1 (forkhead box M1)
- NRF1 (nuclear respiratory factor 1)
- COL4A3 (collagen type IV alpha 3 chain)
- EXOSC4 (exosome component 4)
- ITGB5 (integrin subunit beta 5)
- NPRL3 (NPR3 like, GATOR1 complex subunit)
- ANXA2P2 (annexin A2 pseudogene 2)
- YME1L1 (YME1 like 1 ATPase)
- CASKIN2 (CASK interacting protein 2)
- SOS2 (SOS Ras/Rho guanine nucleotide exchange factor 2)

Down-regulated or lower (1):
- YJU2 (YJU2 splicing factor homolog)
